SGK3 knockdown 96h HA1E
Homo sapiens, Enrichr library L1000 Kinase and GPCR Perturbations

Set type: genes differentially expressed after knockdown, knockout, mutation or overexpression of the named gene
Resource: https://clue.io/

Up-regulated or higher (300):
ABCD1, ABI2, ACSBG1, ACTL6B, ADAMTSL4, ADCY2, ADGRG3, AGRP, ALPK1, ALPK3, AMBN, ATP6V0A1, ATP6V0A4, AVPR1B, B3GNT3, BAIAP3, BCAP29, BCL2L1, BMAL1, BMP3, BRAF, BRD3OS, C14ORF56, CACNA1B, CACNA1D,
CATSPERG, CCDC15, CCDC33, CCNP, CCZ1B, CD1B, CD1C, CD55, CDKL2, CHM, CHRM2, CHRNA6, CKS1B, CLDN14, CLEC16A, CNTN6, COL11A2, COL19A1, COQ3, COQ8B, CPSF1, CREB3, CRYBA2, CYBC1, DAB1,
DBT, DDB1, DDO, DHPS, DHRS7B, DHX8, DKKL1, DNAI1, DUS4L, DUSP2, EIF3L, EMC3, EMX1, FAIM2, FAM110B, FAM124B, FAM50B, FBXW10B, FBXW12, FGGY, FKSG49, FLJ20712, FNTB, FSHR, FUT6,
G6PC2, GADD45GIP1, GALK2, GBX1, GCA, GCKR, GMIP, GPR173, GPR176, GPR50, GPR75, GRIA1, GRK4, GRN, H2BC11, HBE1, HCG9, HDHD5, HEXA, HGS, HIP1R, HIVEP3, HNF4G, HPS6, HSPA6,
HTR4, IFIH1, IFNA10, IFNA21, IFT46, IL17RA, IL1RAPL2, IL3, INPP5B, INTS9, ISG20L2, ITGB3, JAK1, KANSL3, KCNA1, KCNB1, KCNB2, KCND2, KCNMB3, KCNV1, KDSR, KHDRBS2, KIAA0040, KIAA0894, KIF13B,
KLHL22, KLK14, KRT12, KXD1, LATS1, LENEP, LILRB5, LMTK2, LOC100131532, LOC729164, LPL, LRRC1, LYZL6, MAFG, MAFK, MAP1A, MAPK4, MAPKAPK2, MAPRE3, MAST2, MAU2, MCF2, MCM3AP, MCPH1, MED9,
MEGF6, MFSD11, MIP, MKRN3, MMACHC, MRM1, MRPL34, MTNR1A, MYCBP2, NAPG, NDST2, NR6A1, NUDT13, OPTN, OR2C1, OR6A2, OR7A10, ORC4, OSBPL7, P2RY6, PAFAH2, PAQR4, PARP6, PAWR, PCDHGA8,
PCGF1, PDCD10, PDE4C, PDE4DIP, PEX1, PEX16, PGF, PHLDA3, PIK3R2, PIN4, PITRM1, PJA1, PKIA, PLA2G2E, PLA2G5, PLAAT2, POLG, POLR2F, PRAMEF10, PRICKLE3, PRKAB2, PSMA5, PTCD1, PTGER1, PTPN6,
RAB32, RABEP2, RABGGTB, RAD1, RALYL, RECQL5, REN, RFX1, RFXAP, RGS12, RINT1, RLBP1, RNASEH2B, RNF19B, RNF40, RNF6, RNFT1, RPL10, RPL35A, RRP12, RWDD1, SAMSN1, SCAMP4, SCN10A, SCRN3,
SEPTIN11, SERINC1, SF3B5, SH2D3C, SIAH1, SIM1, SIVA1, SLC17A5, SLC22A8, SLC27A3, SLC2A10, SLC34A1, SLC38A10, SLC39A9, SLC5A7, SLC6A9, SLC7A4, SLC9A2, SMNDC1, SMR3B, SNW1, SPAG9, SPATA6L, SPATA7, SPINT3,
SPRING1, ST6GALNAC4, STAP2, STEAP1B, SUGP1, SYN3, TAB1, TBC1D8B, TBX10, TCAF1, TCP11, TECPR2, TGFBRAP1, TLE2, TMEM106C, TMEM94, TMLHE, TNFSF10, TNFSF11, TNFSF15, TREM1, TRIM2, TUB, TWF1, UBE2B,
UBQLN4, UFSP2, UGGT2, ULK4, USP6NL, VAC14, VAV2, WDR25, YPEL1, ZBTB6, ZC3H7B, ZFAND1, ZFHX2, ZFPL1, ZFR, ZKSCAN8, ZMYND8, ZNF112, ZNF175, ZNF343, ZNF408, ZNF573, ZNF611, ZNF701, ZNF79

Down-regulated or lower (300):
AP1G1 DNM3 DCHS1 ALG8 RND1 ADRB1 GRM7 DAZL NELFA LRP8 PIK3R1 PTCH2 NXN AGTR2 VPS4A DMAC2 CDK5R2 DHFR GRHPR RPS6KA3 SOCS3 TUBB6 GJA1 TUBB3 RASA2
SAFB CFAP74 PSMD2 KHK SLC25A42 GZMH WDR82 GTF2A2 AVL9 CSRP1 VAMP7 FASLG RPL37 GMEB1 NOL10 RASSF1 SNRNP35 ASIC3 CD8B ARMH3 TRIM62 STX11 HAAO THOC7 ZDHHC14
KHSRP KCNQ3 CDK3 PFDN1 TUBBP5 ZNF771 CASKIN2 POLE RORA KLHL20 SLC9A7 SPTBN4 RPE65 CLSTN1 MAGEL2 CACNG5 AMPH STARD3 BMERB1 AVEN STK38 TLCD3A C8A RCOR3 NOX5
KIR2DL2 LINC03124 PPARD GPR45 GALNT14 FKRP SPTLC3 TSFM VCPIP1 TUBGCP5 NEIL3 TLN2 RIF1 F2RL1 SH3TC2 A2M TTLL3 AQP6 FGF3 KHDRBS1 NPAT ST7L HNRNPH1 DCAF8 CCDC198
MRE11 SERPINA4 SLC20A2 LIME1 ANAPC1 DDX28 ISLR TPI1 TFPI2 IL16 PHTF2 DPY19L1 ENDOU DBF4 POU6F1 SLC38A12 POMT1 KRT32 FZD8 TRMT5 TBX6 LARGE1 SLC6A20 RPN1 NAT8
FASTKD2 PPM1G SUPT5H CCDC51 SMARCC1 EXOSC7 AAK1 HTR6 WASF2 DUSP22 S100PBP CRYBB3 NOS3 TIA1 KPNA6 ATP5MC1 DNAJA3 MAPKAPK5-AS1 KBTBD4 ABLIM3 MSI1 VPS9D1 MAP2K1 ANXA13 CUBN
LOC100287590 HERC3 TMEM144 HADHB FGFR4 LSM14A RBPMS ABTB2 LPCAT3 ADAMTS13 ADAMTS8 SLIT3 EIF3J QPCTL CLU PAX3 NPPB PLSCR3 KRT37 SAE1 POLR1E BLTP2 DDX17 MFAP3L KCNMB4
PEF1 RTN4 GEMIN4 CPNE6 TMEM43 MAG FAM66D ATXN7L1 UQCRC1 SLC25A11 TXN2 SRBD1 MRPS30 ZNF148 GNL3LP1 MYF5 SNX17 HJURP RECK COX16 CUTC TTC17 NRF1 KLHL23 CYP2B6
CNTN2 BCO1 SLC6A5 RASAL1 KCNJ12 SGCG PHACTR1 POLQ PCNA CRYGD TMEM176B OR2F1 SLITRK2 NRIP2 RSU1 TNFRSF11B NDUFA7 LILRA1 PDE3B GREB1L MEIS2 UBE4A PCSK7 ETV2 DDX43
KLHL18 SNAPC2 MTTP RGSL1 PLOD1 NRG1 MLN ALOX12B TMEM183A SPHK2 GABRR2 PDS5A C12orf43 FSCN2 TGFA LCAT MAP3K9 C13ORF41 NFKB1 PSG9 URB2 RAB22A STK32B FTCD DNM1
NCAM1 STMN1 KLRD1 RUNX2 ECE2 SCLY RBPJ EXOC6B GLS PUF60 SLC14A2 PKNOX1 NECTIN1 TAF1D QRICH1 TXNRD1 HUNK CSK DRICH1 SUZ12 ACBD4 CACNG1 PTPRK CPS1 ROR1
CSTF1 BUB1B DYNC1LI2 AHR TEAD3 MBIP METTL8 BCL2 MTMR14 DVL3 CAP1 C8orf44 UNKL RANBP1 CDK13 TNS1 TLL2 MEOX1 HNRNPM CHRNA10 LOXL2 PRSS50 AHCTF1 CAMTA1 HYAL2
